Organism: Homo sapiens
Source: Enrichr library LINCS L1000 Chem Pert
Set type: genes differentially expressed after treatment with a drug or compound
Resource: https://clue.io/

Up-regulated or higher (76):
CDC14A, ATP6V1F, FOXO3, KAZN, ARMC1, FBXL12, HAVCR1, ATXN10, OAT, NUMA1, B9D2, PLXNC1, CEP72, FMO2, STX1A, KAT6A, APEH, DTL, ANGEL2, ARID5B, GLUL, GLP2R, IL13RA1, GPAA1, CHD3,
ATP2B1, PTK2B, KCNJ1, AVEN, DNTTIP2, PHKB, EHD1, DNAH6, CCDC85B, UBQLN2, DPY19L2P2, ATP2B3, GUCY1B1, AQP1, ZNF287, NTRK2, BCL10, HSD17B11, TRIM13, NOS3, DSP, EPAS1, SPAG7, CAPN10, EMC7,
KIAA0753, NXT1, SGF29, LAP3, RETREG2, CCHCR1, ITGB5, UTP14A, ADH5, PPIG, CLDN7, HCFC2, CASP10, NOTCH1, CIB2, BCKDK, FAIM, ACTG1, ITGB3, CARMIL1, KAZALD1, CCR9, DTNA, ATXN7L1, PPP1R7,
HOMER2

Down-regulated or lower (46):
AHCYL2, AIMP1, AOAH, APOBEC3A, APOC4, APOOL, ARHGAP25, ASAP2, ASGR2, BLVRA, BNIP3, BRCA2, CENPC, CYP1A2, DDR2, DEFB1, EYA2, FSD1, GABBR1, GMFB, HSPH1, IL12A, KIF17, KLHL22, KLHL23,
KRT31, LIG3, LINC01565, MELK, NALF2, NFIB, NPEPL1, NRG1, NRP1, PIK3R3, PPP2R5A, PRAF2, REEP4, RPA1, RREB1, RUVBL1, STMN1, SYNRG, TDRD3, ZNF10, ZNHIT3

Set: CPC006 OV7 6H-salermide-120.0
